# Delcorine

Organism: Homo sapiens
Source: Enrichr library LINCS L1000 Chem Pert Consensus Sigs
Set type: genes differentially expressed after treatment with a drug or compound
Resource: https://maayanlab.cloud/sigcom-lincs/#/Download

Up-regulated or higher (247):
MT2A, BPIFA1, ALG5, FNBP1, CCR1, SAMSN1, CDH2, MAGEA3, KIAA0753, TNC, CAMKK2, OLFM1, TBC1D2, KLHL23, PLPPR1, POU2AF1, HLA-DRA, ZNF22, TOP2A, BRD3, MT1X, NELL2, PUDP, C1QL1, MRPL57,
CLNS1A, MYH10, ZBED1, SUB1, P4HTM, MRPS16, BAG2, SNX7, ARHGAP29, KRT18, GUCY1B1, TEX10, LAMC2, KRT7, KMO, BATF3, TJP2, MT1F, HP, GPX1, NUP85, HOXA10, COA3, PDE4A, BASP1,
ADH1C, TIMM17A, POLR3K, COL5A1, GRIA2, CPB2, SORBS2, CPB1, CD14, SUZ12, CD53, TBC1D9, COL5A2, ZBTB38, FBXL2, MT1H, EFR3A, PDE8B, CCK, CAV1, PRKCB, HOXB2, KCNJ16, PBK, NUDT4,
OXR1, CTPS1, ALB, SPON1, ATP6V1D, ADGRE1, RGS4, GATA3, SLC25A14, MT1HL1, PAGE4, TDO2, AQP9, CCL4, DLGAP5, PAK3, AICDA, USP7, PTPN3, RBBP8, CDYL, NCAPD2, MAPT, ZNF124, SPOCK1,
IMPDH2, EGR2, INPP5F, CEP55, XPO7, CDC25A, SMS, URGCP, ENOPH1, GPER1, MSN, HSPA8, SLC39A6, HMG20B, PRDX3, SNX11, CXCL13, ESR1, PGAM1, SERPINA1, SH3GL3, ST6GAL1, CTSO, PAK1, ACAA2,
GCLM, PUS7, MKI67, PSD3, FHL2, CD52, CAMK2A, PLK1, HMGB3, TSEN2, WBP1L, MT1E, CUX2, NNMT, MED13, SLC27A5, NLK, THY1, SRGN, IGF1, PAXIP1, ALG8, SORBS3, NETO2, SELENOP,
SYT1, NPY1R, ISCA1, DAPK1, C3, ARMCX2, NAT1, VCAN, ARHGDIB, YTHDF1, HOPX, TRIM32, EFNA1, HACD1, FASTKD3, RMI1, HOXB6, SERPINB6, PFN2, TMSB15A, TNFAIP8, PXDC1, DEPDC1, GOLM1, HILPDA,
TSPAN5, GSDME, FKBP11, GLIPR1, CSRP1, SMC1A, RAMP1, CCNA2, HLA-DQB1, COL4A6, OMG, ISG15, CD163, TRIP13, SNX10, CHST15, HLA-DRB1, RIOX2, KRT17, POLE2, FUCA1, CCND2, APMAP, ADA, PDZK1,
RARRES2, CLDN10, TF, PON2, ARPC5, DIMT1, CP, NME5, PTRH2, PIN1, PTN, C6, PLOD2, CRHBP, NFAT5, CERS2, SMAD1, ID3, ASXL2, LOXL2, CD70, HPR, VSNL1, DNTT, SLC39A14,
MFHAS1, EVI2A, AMPH, HAMP, NCOR2, ENC1, SUV39H1, RXRA, ELK3, IFI16, CD86, MS4A4A, MET, CDK14, GINS2, MICAL2, COL4A5, MAFB, NIT2, CDK1, TNS3, WASL

Down-regulated or lower (243):
LGALS4, APH1A, OTULINL, CDK6, KLF6, CELSR1, DDIT3, DLK1, COXFA4L2, TPH1, CLIC3, GPX2, STAR, CTTN, CHAC1, MAP7, MUTYH, GSTM3, REG1A, CNPY3, RASA4, MUC13, TNFSF10, TENT5A, BRD4,
CADM1, SRPX, TSPAN7, KLF5, HBB, IGFBP5, RASGRP2, PDPK1, NDRG1, IGFBP2, CDH1, MS4A3, TARP, ST18, INSM1, DNM2, HNRNPH3, DENND1B, LDLR, HMGCS1, PDZRN3, TNFRSF25, S100A8, CALML3, MGP,
GALC, TCN1, VPS51, LAPTM4B, SPRY2, SPRED2, DHCR7, NR4A1, KLHDC8A, UNC13B, GATA6, VPS37B, ELANE, OLFM4, DNAJB2, CEMIP, SP140L, DKK3, PTGER4, CXCL14, PRTN3, S100P, MYBPC1, LCN2, ADGRG6,
GGT1, SI, SREBF2, HSPG2, TSPAN8, TNNC1, GRN, SPINK4, P4HB, RRS1, SUPV3L1, GALNT3, FZD6, LYZ, SERPINB2, CLEC2B, BHLHE41, CRELD2, PSCA, CES2, ARPP19, LTBP3, TMEM164, SPINT1, BCR,
ATF3, TRIB2, SCYL3, KANK1, PDIA3, ROBO1, F3, ITGA6, RPL36, AQP3, BMP7, LSS, GRAMD4, OAT, ATP2A3, RNASE2, CLTB, DENND2D, PLCB1, LPAR6, SULT1C2, MSMO1, SERPINB5, FXYD3, ASNS,
INAVA, AKR1B10, RPS4Y1, DPP4, THBD, COLGALT2, CHPT1, PPP1R15A, SRD5A1, EMP2, CD36, STUB1, SH3YL1, BTG1, TUG1, NPDC1, FABP5, CSTA, INSIG1, GLUL, MOXD1, CA2, CYP51A1, ADAM28, LGR5,
DHCR24, SLC39A4, CD55, GSN, NMU, CCNL1, CLEC5A, LPIN1, TGFBR3, PDGFD, JUP, IL7R, SH3BGRL3, SDF4, VAT1, LAMP5, ABHD17A, CYP11A1, GPD1L, GNG11, MBNL2, CLC, EGR1, CRISP3, ANKRD11,
RAD9A, KRT19, RECK, TNFRSF11B, ADAM10, EEIG1, CD7, JUND, SLC12A2, SQLE, SVIL, SCG2, NCK2, HIRA, FGFBP1, ITGB4, TECR, TRIM29, PERP, TGFBR2, POGLUT1, AACS, GMDS, ZZEF1, S100A9,
PDZK1IP1, COL6A3, KRT13, NQO1, CXCL12, NBL1, MPO, NDNF, ACE2, S100A11, CCN3, S100A10, FCGBP, DYNLT3, ZFP36L2, AZU1, SRC, CLEC3B, GPA33, FABP7, ZEB1, AOC1, PPL, CYP4B1, FAM117A,
VILL, PAN2, FRZB, NUPR1, CTSA, GAS6, ALDOA, AMDHD2, CFD, SPINK1, CALB1, ANK2, LRP5, CTSH, COL1A2, HEBP2, TUBA1A, PRG2
